Organism: Homo sapiens
Source: Enrichr library FANTOM6 lncRNA KD DEGs
Set type: genes differentially expressed after knockdown, knockout, mutation or overexpression of the named gene
Resource: https://fantom.gsc.riken.jp/6/

Down-regulated or lower (5):
- TNRC18 (trinucleotide repeat containing 18)
- STON1-GTF2A1L (STON1-GTF2A1L readthrough)
- PPP3CB-AS1 (PPP3CB antisense RNA 1)
- RBL1 (RB transcriptional corepressor like 1)
- STON1 (stonin 1)

Gene set: RP11-137L10.6-ASO_G0221817_AD_08-DEGs
